# Scn5Aδ Dark Light Transitions GSE146405 1

Organism: Mus musculus
Source: Enrichr library RNAseq Automatic GEO Signatures Mouse
Set type: genes differentially expressed between conditions of a GEO RNA-seq study

Up-regulated or higher (249):
1110002E22Rik, 2310022B05Rik, 5830417I10Rik, Abra, Acta1, Acta2, Adam19, Adamts1, Adcy5, Adora2a, Afmid, Akap12, Akap6, Alas1, Alpk2, Ankrd23, Anks1, Ap1b1, Ap5b1, Apln, Aplnr, Aqp8, Arfgef2, Arhgap18, Arhgap45,
Armcx4, Asap2, Atp6v0a1, Auts2, B3galt2, B4galt6, BC037034, Bcl3, Bcl6b, Bmal1, C9orf72, Cd93, Cdkn1a, Cep85, Cited4, Ckap4, Clasp1, Clmp, Clock, Cmtm6, Col15a1, Col1a1, Col3a1, Col4a1, Col4a2,
Col5a1, Col5a3, Col6a1, Col6a2, Colq, Coro6, Creb3l1, Csf1, Ctnnd1, Cx3cr1, Cyp26b1, Dennd2b, Dlc1, Dll1, Dtx4, Eeig1, Efhd1, Efr3b, Egr1, Eln, Emilin1, Ets1, Extl3, Fabp7, Fam124b,
Fam222a, Fam53b, Fbn1, Fosl2, Foxk1, Foxs1, Fscn1, Galnt2, Gas7, Gata4, GM11027, Gm17131, Gm17132, Gm20458, Gm2606, Gm28551, Gm3373, Gm42927, Gm45140, Gm5641, GM9747, Gm9923, Gon4l, Grk3, Has2,
Heatr5b, Hk1, Hmgcs1, Ice1, Iffo2, Ifi203-ps, Ikzf4, Il2rg, Insr, Itgb6, Iws1, Junb, Kdr, Khsrp, Klf7, Klhdc8a, Kmt2d, Krt19, Ksr1, Lasp1, Leo1, Lingo3, Lnx2, Loxl1, Lrrc20,
Lrrc4b, Lrrfip1, Lxn, Man1c1, Map3k1, Map4k5, Marcks, Mcc, Med1, Med24, Mettl3, Mgat5, Mical2, Mical3, Miga2, Mmp14, Mmp15, Mtss1, Myh7b, Myo18b, Myo1e, Myo6, Nacc2, Nav1, Ncs1,
Nfil3, Nlrc5, Nod2, Npas2, Nppb, Nr4a1, Nrp2, Nt5dc3, Osbpl3, Pcdh12, Pcdhga2, Pde4a, Pdk4, Pdzd2, Peli3, Pik3c2b, Plekhg1, Plekho2, Plxnd1, Pnrc1, Pom121, Ppp1r16b, Ppp1r3c, Prox1, Ptch2,
Ptpn14, Ptpn4, Pxdn, Rab30, Rasgrp3, Rbfox2, Rbm12, Rbms1, Rcan1, Rhoj, Ripor2, Rnf144a, Rpl15-ps3, Rps6ka2, Rrad, Rybp, Sash1, Scd4, Scube2, Sema6a, Septin11, Septin4, Sh3bp5, Sh3kbp1, Sik1,
Slc19a3, Slc20a1, Slc22a3, Slc25a36, Slc28a2b, Slc41a3, Smarcd1, Sox4, Spon2, Srebf2, Srf, Srrm4, Srsf6, Svil, Syne1, Tbc1d4, Tbx20, Tead1, Tesk1, Tex2, Tfrc, Thbs1, Thra, Thsd1, Tmem171,
Tmem94, Tmtc2, Tnfaip1, Tnfaip2, Tnfrsf12a, Tnrc18, Trp53i11, Tspan18, Ubc, Ugt1a6b, Vcl, Vegfa, Wsb1, Xirp1, Xpnpep1, Yap1, Ypel2, Zfhx2, Zfp160, Zfp292, Zfp36l1, Zfp532, Zfp799, Zfta

Down-regulated or lower (250):
A430005L14Rik, Abi3bp, Actr3b, Adh1, Adig, Adipoq, Adora1, Agfg2, Aldh1a1, Amd1, Angptl7, Ano10, Aqp1, Por, Arl4a, Art5, Ass1, Atp5if1, Atp6v0b, Avpi1, Bbln, Bnip3, CAAA01147332.1, Cacna2d2, Castor1,
Cbr3, Ccdc28a, Ccdc28b, Ccdc85b, Ccl27a, Ccl6, Ccl9, Ccrl2, Cd209f, Cd9, Cdh22, Cdk2ap1rt, Cebpb, Cebpd, Cela1, Cfd, Chchd6, Chd6, Ciart, Cidec, Cish, Cks1b, Cldn12, Clec2d, Cmtm5,
Cnmd, Commd4, Commd5, Cops9, Coq10b, Cracr2b, Cry1, Cryzl1, Ctla2a, Cyb561, Cyba, Cyp2e1, Cyp4b1, Cys1, Dbndd2, Dbp, Ddit3, Ddit4, Ddt, Dgat2, Dgcr6, Dhps, Dhrs13, Dph3, Eef2kmt,
Eif4ebp1, Elof1, Eola1, Hlf, Ephx1, Epop, Etfbkmt, Exosc8, Fam107a, Fam117b, Fas, Fbxl5, Fhl4, Fibin, Fkbp5, Fmo2, G0s2, Gclm, Ggt5, Glt8d2, GM20390, Gm20708, Gm27029, GM28048, Gm3646,
Gm43302, Gnmt, Gpcpd1, Gpihbp1, Gpr160, Gpx1, Gsta3, Gstt1, Gstt2, Gstz1, Gtf3a, H3c4, Herpud1, Higd1b, Hp, Htra4, Id1, Idh1, Ier3, Ifi27l2a, Il33, Inmt, Kdsr, Lefty1, Lgmn,
Lin52, Lingo1, Lmntd1, Lrrc10, Lsm10, Lsm4, Mctp1, Mgp, Mid1ip1, Mien1, Mrpl33, Mrpl53, Mrpl54, Mrtfa, Ms4a4d, Ms4a6b, Mt1, Mt2, Mthfd1l, Mylip, Nampt, Ndufa7, Nenf, Nme4, Noct,
Nqo1, Nr1d2, Nr2f2, Nrtn, Id3, Paqr7, Pdk3, Per1, Per2, Per3, Pfdn5, Pfkfb1, Phf7, Pik3ip1, Pim3, Plcb4, Rbp7, Ppat, Ppia, Ptgfr, Pmp22, Rab43, Ramp2, Rbp1, Resf1,
Rev1, Rgcc, Rhobtb1, Rit1, Rnase4, Rnaseh2b, Rnf122, Rpl10a, Rpl12, Rpl27, Rragc, S100a10, S100a13, Sbk3, Serpinb6a, Serpine1, Serpini1, Sf3b6, Sfrp5, Sgk1, Shld1, Slc11a1, Slc1a5, Slc25a33, Slc25a38,
Slc2a1, Slc40a1, Slit2, Smim5, Smtnl2, Spc24, Spcs1, Stard10, Stard3nl, Steap2, Stk32b, Sult1a1, Tcap, Tcim, Tcta, Tef, Tent5b, Tesmin, Thrsp, Timp3, Timp4, Tm2d2, Tmed1, Tmem120a, Tmt1a,
Tpd52l1, Trappc2l, Trhde, Tsc22d3, Tspan4, Tst, Txnip, Tyrobp, Ubald2, Ube2t, Ubxn6, Unc119, Uqcc5, Usp2, Uxt, Vamp2, Vasn, Vhl, Wee1, Zbtb16, Zfand2a, Zfand2b, Zfp277, Zfp30, Zfp809

Study: GSE146405
